Gene list: LJP009 PC3 24H-SYK-inhibitor-1.11
Species: Homo sapiens
Database: Enrichr library LINCS L1000 Chem Pert
Set type: genes differentially expressed after treatment with a drug or compound
Resource: https://clue.io/

Up-regulated or higher (25):
- ALDH5A1 (aldehyde dehydrogenase 5 family member A1)
- ARAP2 (ArfGAP with RhoGAP domain, ankyrin repeat and PH domain 2)
- AREG (amphiregulin)
- ASS1 (argininosuccinate synthase 1)
- BHLHE40 (basic helix-loop-helix family member e40)
- C4BPA (complement component 4 binding protein alpha)
- CCN1 (cellular communication network factor 1)
- DHCR24 (24-dehydrocholesterol reductase)
- FGFR3 (fibroblast growth factor receptor 3)
- GUCY1A1 (guanylate cyclase 1 soluble subunit alpha 1)
- IGF2BP3 (insulin like growth factor 2 mRNA binding protein 3)
- IKZF1 (IKAROS family zinc finger 1)
- LCN2 (lipocalin 2)
- LEF1 (lymphoid enhancer binding factor 1)
- LIMCH1 (LIM and calponin homology domains 1)
- MAOA (monoamine oxidase A)
- P4HTM (prolyl 4-hydroxylase, transmembrane)
- PSAT1 (phosphoserine aminotransferase 1)
- RASGRP1 (RAS guanyl releasing protein 1)
- RHOB (ras homolog family member B)
- SFTPB (surfactant protein B)
- SFTPC (surfactant protein C)
- SH3YL1 (SH3 and SYLF domain containing 1)
- SLC1A4 (solute carrier family 1 member 4)
- XIST (X inactive specific transcript)

Down-regulated or lower (44):
- SGK1 (serum/glucocorticoid regulated kinase 1)
- YME1L1 (YME1 like 1 ATPase)
- SCGB2A2 (secretoglobin family 2A member 2)
- PTN (pleiotrophin)
- DLGAP5 (DLG associated protein 5)
- MLLT11 (MLLT11 transcription factor 7 cofactor)
- IFI16 (interferon gamma inducible protein 16)
- TRIM22 (tripartite motif containing 22)
- CD55 (CD55 molecule (Cromer blood group))
- TAGLN2 (transgelin 2)
- CBR3 (carbonyl reductase 3)
- PLIN2 (perilipin 2)
- SNRPB (small nuclear ribonucleoprotein polypeptides B and B1)
- TMX4 (thioredoxin related transmembrane protein 4)
- AMIGO2 (adhesion molecule with Ig like domain 2)
- NRP1 (neuropilin 1)
- ABCA8 (ATP binding cassette subfamily A member 8)
- KIF5B (kinesin family member 5B)
- ENC1 (ectodermal-neural cortex 1)
- AKR1C2 (aldo-keto reductase family 1 member C2)
- WNT5A (Wnt family member 5A)
- TCN1 (transcobalamin 1)
- NEDD9 (neural precursor cell expressed, developmentally down-regulated 9)
- RAD51C (RAD51 paralog C)
- APOD (apolipoprotein D)
- ADI1 (acireductone dioxygenase 1)
- IFITM3 (interferon induced transmembrane protein 3)
- IFIT1 (interferon induced protein with tetratricopeptide repeats 1)
- AKR1C3 (aldo-keto reductase family 1 member C3)
- ADAMTS5 (ADAM metallopeptidase with thrombospondin type 1 motif 5)
- DDX3Y (DEAD-box helicase 3 Y-linked)
- CD24 (CD24 molecule)
- APOC1 (apolipoprotein C1)
- ACTR3 (actin related protein 3)
- ABI1 (abl interactor 1)
- IL13RA2 (interleukin 13 receptor subunit alpha 2)
- GPNMB (glycoprotein nmb)
- FSTL1 (follistatin like 1)
- IFITM2 (interferon induced transmembrane protein 2)
- ALDH1A1 (aldehyde dehydrogenase 1 family member A1)
- S100A8 (S100 calcium binding protein A8)
- EXOSC4 (exosome component 4)
- S100A9 (S100 calcium binding protein A9)
- VDAC1 (voltage dependent anion channel 1)
